Chlorpromazine-43.9 uM in DMSO-Rat-Primary rat hepatocytes-0.67d
Rattus norvegicus, Enrichr library DrugMatrix

Set type: genes differentially expressed in rat or human cells and tissues after a compound
Resource: https://ntp.niehs.nih.gov/drugmatrix/

Up-regulated or higher (303):
Abcc2, Abhd17c, Abraxas2, Acd, Acly, Acsl3, Acsl4, Acss2, Acy1, Adh1c, Adm, Adora3, Akr1b15, Anapc11, Anapc5, Anpep, Anxa5, Ap1ar, Apoa5, Arfrp1, Arl8a, Arl8b, Armc10, Asns, Atg101,
Atic, Atp1b3, Atp5f1d, Atp5mc1, Atp6ap2, Atp6v0b, Atp6v1a, Atp6v1c1, Atp6v1f, Atp6v1h, Banf1, Bhlhe40, Bri3, Btf3, Btg2, Bzw1, C1h9orf85, C1qbp, Cacybp, Canx, Carhsp1, Casp4, Casp7, Ccl2, Ccng1,
Cd44, Cd63, Cdc42, Cdc50a, Cdkn1a, Chac1, Chchd3, Chordc1, Ciao2b, Cib1, Clcc1, Cltc, Clu, Cmss1, Cnn3, Cnppd1, Coa5, Commd6, Commd9, Comt, Comtd1, Copa, Cox5a, Creg1, Cstb,
Ctsd, Ctsl, Cuta, Cyb5a, Cyb5b, Cyp1a1, Cyp1a2, Dclre1a, Ddx21, Ddx27, Degs1, Dennd5a, Dgat2, Dnajb9, Dnajc3, Dnase2b, Dnttip2, Dot1l, Dpp7, Dsp, Dusp2, Eef1b2, Eef1g, Lbp, Eif2s1,
Eif2s2, Eif3g, Eif4ebp1, Eif4g2, Eif5, Enc1, Esam, Esd, Etf1, Fads1, Fads3, Farsb, Fasn, Fip1l1, Fkbp1a, G0s2, G6pd, Gabarap, Gadd45a, Gars1, Gdi2, Gem, Glmp, Gpbp1, Gpnmb,
Grhpr, Grn, Gspt1, Gstp1, Gtpbp2, Hadhb, Hbp1, Hbs1l, Hmga2, Hmgcs1, Hmox1, Hprt1, Hspa5, Hspa8, Hspb8, Iars1, Idi1, Ifrd1, Inhbe, Jpt2, Kcna2, Kpna3, Kti12, Lamp1, Lamtor1,
Lamtor3, Laptm4b, Lars1, Ldha, Litaf, Lmbrd1, LOC100912041, Lss, Ltap1, Mag, Mak16, Maml3, Manba, Manf, Map2k1, Mapk6, Mgmt, Minpp1, Mknk1, Mrps18b, Msmo1, Mthfd2, Mvd, Ndrg1, Nedd4,
Neu1, Nfe2l2, Nlgn2, Nme6, Npc2, Npm1, Nptxr, Nqo1, Nsa2, Nsdhl, Nsmce2, Nudt21, Osbp, Oser1, P4hb, Pabir1, Pawr, Pdia4, Pecr, Pef1, Pelo, Pgk1, Pitpnb, Pitrm1, Plat,
Plekhb2, Plin3, Plk2, Plpp5, Pmm2, Pmvk, Pole4, Polr2g, Pon2, Popdc2, Ppp1r15a, Ppp2r1b, Prdx1, Psat1, Psmd2, Psmd4, Psmd6, Psph, Puf60, Pum3, Rab24, Rack1, Rbm8a, Rbpms2, RGD1561181,
RGD1563521, RGD1565157, Rnasek, Rnh1, Rnps1, Rpl10, Rpl10a, Rpl12, Rpl23, Rpl39, Rpl6, Rps10, Rps11, Rps15, Rps20, Rps3a, Rps6, Rps8, Rraga, Rsad2, Rufy1, Sars1, Sc5d, Sdcbp, Sec22b,
Secisbp2l, Serp1, Sigmar1, Skap2, Skic8, Slc17a5, Slc38a2, Slc39a10, Slc3a2, Slc48a1, Snw1, Spns1, Stk10, Stmn1, Sub1, Sumo3, Sypl1, Tardbp, Tars1, Tceal9, Tecpr1, Tfrc, Timm23, Tmbim6, Tmed2,
Tmem147, Tmem254, Tmem38b, Tmem50a, Tollip, Tpp1, Tprg1l, Trappc2l, Trir, Trnt1, Txndc12, Uap1l1, Ubqln1, Vdac2, Vdac3, Vegfb, Vps11, Vps29, Wars1, Washc5, Wbp2, Wdr12, Yae1, Yars1, Ybx3,
Yipf5, Zfp36l1, Zranb2

Down-regulated or lower (297):
Tagln2, Calm3, Dio3, Txn1, Lcn2, Tgm2, Swi5, Cav1, LOC100910973, Serpina3n, Tpt1, Bsg, Akr7a3, Bcap31, Mpnd, Spp2, Hao2, Micos10, Ostf1, Mxd4, Creld2, Ephx1, Khk, Sqor, A2m,
Calm2, Psme1, Rbp1, Acadl, Sox4, Tst, Tspan3, Gclm, Agrn, Acadvl, F5, Cr1l, Gclc, Apcs, Tes, Psmb10, Yipf1, Snrpel1, Pon1, Atp5mf, Naxe, Ilk, S100a16, Stt3b, Tmem176a,
C13h1orf115, Avpr1a, Ca3, Pts, Sparc, Cyp26b1, Pigr, Sdf2l1, Ppfibp1, Mgst1, Pdia3, Phlda3, Ubl3, Gnb1, F10, Pgrmc1, Lsr, Auh, Dab2ip, Ei24, Slc40a1, Tcp1, Cdh1, Acta1, Rab17,
Tbca, Rad23b, Fabp7, Pdlim5, Slc22a18, Cyp2e1, Cyp2c22, Pyroxd2, Mrfap1, Mkln1, Rab11a, Lyplal1, Srrm2, Cyp3a18, Ndufb7, Son, Ndufb10, Ugt2b15, Ldhd, Cd302, Plbd2, Perp, Rida, Itih4, Ang,
Csrp1, Psma5, Usp5, Pnp, Gbe1, Snx3, Cyp2c6, Tmed9, Kank1, Sult1e1, Atp5mc3, Mal2, Dhrs1, Map2k5, Akr1a1, Rnls, Tmem183a, Alb, Irf7, Ttn, Churc1, Anp32a, Rarres2, Ethe1, Cavin3,
Hrg, Gldc, Mrpl16, LOC120101643, Mpc1, Serpina10, Flna, Mrps12, Hadh, Ankrd13c, Znrf1, Nupr1, Stard10, Diaph1, Stap2, Aldh3a2, Cxcl9, Itm2c, Tnfaip1, Immt, Psme2, Nrep, Fam162a, Atp5f1a, Bnip3l,
Apoa2, Selenof, C3, Dpp4, Ptgr1, Msrb1, RGD1564906, Nme3, Mgat1, Gc, Fetub, Retsat, Cxcl11, Pck1, Pah, Lurap1l, Rnase4, Sh3bgr, Tm4sf4, Sdhb, Sert1, Mrpl18, Gstt3, Ssr2, Tmem223,
Ttc19, Mif, Hmgn3, Tagln, Stmp1, Hp, Havcr1, Tsen34, Atp5pb, Palm2akap2, Atosb, Arl6ip5, Acta2, Uqcrh, Srd5a1, Ndufa5, Ptpn21, Urod, Rbis, Nr0b2, Pxmp2, Spcs3, Hmgn1, LOC100125365, Glul,
Serpina3c, Emc10, Azgp1, Alad, Glyatl2, Upb1, Apoc1, Urah, Orm1, Gamt, Cdv3l1, Dnpep, Tln1, Selenow, Cideb, Ugp2, Atp5po, Hmg20b, Gstm1, Ndufaf8, Pmpca, Ctnnal1, Pgam1, Sptbn1, Dynll1,
Rps17, Fabp1, Pgap6, Ndufb8, Tmem205, Adtrp, Wsb2, Sod1, Haao, Psme4, Ube2l6, Lcat, Cxcl1, Mtarc2, Tram1, Rpl32, Selenbp1, Sult1a1, Dram2, Hdhd5, Ppp1r3c, Vegfa, Psmb3, Ndufa3, Timm8a1,
Rrp7a, Pdlim1, Serpinb9, Rhoa, Vps9d1, Park7, Ebpl, Pttg1ip, Dars1, Nit1, Cd74, Vtn, Reln, Cxxc5, Ddx50, Psma4, HSD3B, Vmp1, Helz2, C1s, Lrpap1, Enpp3, Alcam, Tmem134, Itih3,
Fth1, Acaa2, Pfdn5, Kdelr1, UGT1A6, Cnp, Cldn3, Rhoc, Wbp1l, Tubb4b, Gda, Nipsnap3a, St3gal6, Scp2, Wfdc2, Agt, Selenop, Apoe, Cyp3a23-3a1, Arap1, Echdc2, Slc4a4
